Organism: Homo sapiens
Source: Enrichr library LINCS L1000 Chem Pert
Set type: genes differentially expressed after treatment with a drug or compound
Resource: https://clue.io/

Up-regulated or higher (24):
EFCAB11, HTR5A, DCAF8, IDH1, KLHL20, NR4A3, YRDC, TGM1, NAV2, PLEKHH3, P2RY2, ADH5, LPCAT4, ZNF821, AFF1, GNA11, XIST, ATP1B1, ATP2B1, LGI1, ITPR1, KIAA0509, NPHP4, PPP1R14B

Down-regulated or lower (10):
- ABHD2 (abhydrolase domain containing 2, acylglycerol lipase)
- ALPK1 (alpha kinase 1)
- ATXN7L1 (ataxin 7 like 1)
- BNC2 (basonuclin zinc finger protein 2)
- CCL18 (C-C motif chemokine ligand 18)
- CEP57 (centrosomal protein 57)
- CTRB2 (chymotrypsinogen B2)
- DPY19L2P2 (DPY19L2 pseudogene 2)
- GATA3 (GATA binding protein 3)
- KNOP1 (lysine rich nucleolar protein 1)

Set: CPC018 A375 6H-triamcinolone-10.0
